Organism: Homo sapiens
Source: Enrichr library LINCS L1000 Chem Pert
Set type: genes differentially expressed after treatment with a drug or compound
Resource: https://clue.io/

Up-regulated or higher (121):
ACOX3 ACTB ACTN2 AKAP8L ALAS1 ALDH7A1 ALG8 AMACR AP3S2 APAF1 APIP APOE ARG2 ARHGAP28 ARL4C ATP11B ATP5MJ AURKA BABAM2 BATF BCAT1 BECN1 BFSP2 BSPRY C11orf71
C14orf93 C2orf68 C5 CA12 CA5BP1 CACNB2 CALCRL CALD1 CALM1 CALM3 CASQ2 CBLB CCDC59 CCKBR CCL18 CCL25 CCNA1 CCNA2 CDKN2A CDS2 CEACAM3 CENPC CEP72 CFH CIB2
CLCN7 COL18A1 CRK CYP2A7 CYP3A43 DAG1 DCUN1D4 DDR1 DDX19A DHRS12 DIAPH2-AS1 DICER1 DNAH3 DNTTIP2 DPM2 DRP2 DSG2 EDA ELK1 EML3 FAH FBXO24 FRMPD1 GADD45A GBE1
GGA1 GLP1R GNAI2 GNAI3 GNB5 GNG10 GOLGA1 GRIP2 GTSE1 HES1 HFE HNF4A HSP90AA1 HSP90B1 HSPH1 IGHM ISOC1 KANSL1L MELK MLLT11 MMP1 NAXD NREP NUDT7 PAGR1
PAIP1 PATJ PGM1 PHGDH PLS1 POU3F2 PPIB PRCP PRY PTPRC RNH1 RPL39L SSBP2 ST6GAL1 STX1A TJP1 UBE3B VCAM1 ZNF586 ZNF862 ZNF91

Down-regulated or lower (96):
- IL1A (interleukin 1 alpha)
- FRMPD4 (FERM and PDZ domain containing 4)
- APC2 (APC regulator of Wnt signaling pathway 2)
- B4GALNT1 (beta-1,4-N-acetyl-galactosaminyltransferase 1)
- ITCH (itchy E3 ubiquitin protein ligase)
- SPTAN1 (spectrin alpha, non-erythrocytic 1)
- JMJD6 (jumonji domain containing 6, arginine demethylase and lysine hydroxylase)
- IGHM (immunoglobulin heavy constant mu)
- FAM149B1 (family with sequence similarity 149 member B1)
- ANO10 (anoctamin 10)
- KCND3 (potassium voltage-gated channel subfamily D member 3)
- DPYSL3 (dihydropyrimidinase like 3)
- BAHCC1 (BAH domain and coiled-coil containing 1)
- ARID4B (AT-rich interaction domain 4B)
- METRN (meteorin, glial cell differentiation regulator)
- PFKL (phosphofructokinase, liver type)
- PCM1 (pericentriolar material 1)
- KCNK5 (potassium two pore domain channel subfamily K member 5)
- APOBEC3G (apolipoprotein B mRNA editing enzyme catalytic subunit 3G)
- ARID5B (AT-rich interaction domain 5B)
- ARID1A (AT-rich interaction domain 1A)
- PHKB (phosphorylase kinase regulatory subunit beta)
- DDX3X (DEAD-box helicase 3 X-linked)
- PTPRA (protein tyrosine phosphatase receptor type A)
- COX7A2 (cytochrome c oxidase subunit 7A2)
- CHI3L1 (chitinase 3 like 1)
- ITM2B (integral membrane protein 2B)
- KPNB1 (karyopherin subunit beta 1)
- ASMT (acetylserotonin O-methyltransferase)
- ARHGAP26 (Rho GTPase activating protein 26)
- CDK10 (cyclin dependent kinase 10)
- ADM (adrenomedullin)
- MYCBP2 (MYC binding protein 2)
- CTRL (chymotrypsin like)
- CDC14B (cell division cycle 14B)
- FAM153A (family with sequence similarity 153 member A)
- IL15 (interleukin 15)
- MPP3 (MAGUK p55 scaffold protein 3)
- IFNGR1 (interferon gamma receptor 1)
- PACRG (parkin coregulated)
- ATP9A (ATPase phospholipid transporting 9A)
- IDH2 (isocitrate dehydrogenase (NADP(+)) 2)
- OR7C1 (olfactory receptor family 7 subfamily C member 1)
- ADSL (adenylosuccinate lyase)
- ACTL7A (actin like 7A)
- ABHD6 (abhydrolase domain containing 6, acylglycerol lipase)
- KCNA6 (potassium voltage-gated channel subfamily A member 6)
- ECEL1 (endothelin converting enzyme like 1)
- ID4 (inhibitor of DNA binding 4)
- SMNDC1 (survival motor neuron domain containing 1)
- RASGRP2 (RAS guanyl releasing protein 2)
- KCNK7 (potassium two pore domain channel subfamily K member 7)
- TUBB6 (tubulin beta 6 class V)
- ATP2B1 (ATPase plasma membrane Ca2+ transporting 1)
- GGCX (gamma-glutamyl carboxylase)
- TCF7 (transcription factor 7)
- NOC2L (NOC2 like nucleolar associated transcriptional repressor)
- ASGR1 (asialoglycoprotein receptor 1)
- ARHGEF17 (Rho guanine nucleotide exchange factor 17)
- OGT (O-linked N-acetylglucosamine (GlcNAc) transferase)
- COLQ (collagen like tail subunit of asymmetric acetylcholinesterase)
- FXYD7 (FXYD domain containing ion transport regulator 7)
- PLEKHH3 (pleckstrin homology, MyTH4 and FERM domain containing H3)
- NALF1 (NALCN channel auxiliary factor 1)
- CLCNKB (chloride voltage-gated channel Kb)
- EPAS1 (endothelial PAS domain protein 1)
- NUP93 (nucleoporin 93)
- CARMIL1 (capping protein regulator and myosin 1 linker 1)
- KBTBD2 (kelch repeat and BTB domain containing 2)
- DMAC2L (distal membrane arm assembly component 2 like)
- ZNF365 (zinc finger protein 365)
- CYTH2 (cytohesin 2)
- RRN3 (RNA polymerase I transcription factor RRN3)
- RPAP1 (RNA polymerase II associated protein 1)
- CYP3A4 (cytochrome P450 family 3 subfamily A member 4)
- CXCL2 (C-X-C motif chemokine ligand 2)
- ATP6V1C1 (ATPase H+ transporting V1 subunit C1)
- PPP1R14B (protein phosphatase 1 regulatory inhibitor subunit 14B)
- SH3BP5 (SH3 domain binding protein 5)
- CUL9 (cullin 9)
- EMC7 (ER membrane protein complex subunit 7)
- UTP25 (UTP25 small subunit processome component)
- AKR1C1 (aldo-keto reductase family 1 member C1)
- AASDHPPT (aminoadipate-semialdehyde dehydrogenase-phosphopantetheinyl transferase)
- PUS7L (pseudouridine synthase 7 like)
- MST1R (macrophage stimulating 1 receptor)
- MYO1F (myosin IF)
- IPO9 (importin 9)
- IGFALS (insulin like growth factor binding protein acid labile subunit)
- COX7B (cytochrome c oxidase subunit 7B)
- DCAF8 (DDB1 and CUL4 associated factor 8)
- XBP1 (X-box binding protein 1)
- DLGAP4 (DLG associated protein 4)
- HSPA13 (heat shock protein family A (Hsp70) member 13)
- L1CAM (L1 cell adhesion molecule)
- ACTR2 (actin related protein 2)

Set: CPC013 HCC515 6H-trichostatin a-10.0
